# BRD-K27665173_PDGF Receptor Tyrosine Kinase Inhibitor I_PC3_6.0_h_10.0_um

Organism: Homo sapiens
Source: Harmonizome dataset LINCS L1000 CMAP Signatures of Differentially Expressed Genes for Small Molecules
Set type: small molecule perturbation
Association: gene-small molecule associations by differential expression of gene following small molecule perturbation
Measurement: gene expression by L1000 assay

Increased expression (57):
GSTA4 XCL1 COXFA4L2 SERPINB3 VLDLR IDO1 IGKC IGLL3P SHMT2 CP ELP1 NEFL 1060P11.3 CA12 IGHD SEL1L3 MSX1 IGL SNX7 TMEM158 NT5DC2 HOPX IGKV4-1 IGLV1-40 CXCL9
SERPINB13 IGLV2-23 JCHAIN A2M SPON2 SERPINB4 PTCH1 ASNS IGLJ3 CXCL11 VEGFA IGHM CASP10 NEB CCL5 LPCAT1 IGKV1-5 AIM2 DDIT4 POU2AF1 FKBP11 SFTPB PRF1 IGKV3-20 GUSBP11
FAM3C SERPING1 CHST2 IGLV3-19 CXCL10 IL32 PGGHG

Decreased expression (47):
- FAM107A (family with sequence similarity 107 member A)
- SGK1 (serum/glucocorticoid regulated kinase 1)
- COL10A1 (collagen type X alpha 1 chain)
- CEP170 (centrosomal protein 170)
- THBS1 (thrombospondin 1)
- ADD3 (adducin 3)
- PIP (prolactin induced protein)
- CDCA4 (cell division cycle associated 4)
- CCN1 (cellular communication network factor 1)
- GLIPR1 (GLI pathogenesis related 1)
- RPS11 (ribosomal protein S11)
- ANPEP (alanyl aminopeptidase, membrane)
- TGFBR2 (transforming growth factor beta receptor 2)
- RARRES1 (retinoic acid receptor responder 1)
- AREG (amphiregulin)
- CYP1B1 (cytochrome P450 family 1 subfamily B member 1)
- PAPSS2 (3'-phosphoadenosine 5'-phosphosulfate synthase 2)
- TFPI2 (tissue factor pathway inhibitor 2)
- ATP6V0E1 (ATPase H+ transporting V0 subunit e1)
- FOSB (FosB proto-oncogene, AP-1 transcription factor subunit)
- XPNPEP1 (X-prolyl aminopeptidase 1)
- MIR22HG (MIR22 host gene)
- CD59 (CD59 molecule (CD59 blood group))
- ANXA1 (annexin A1)
- RGS4 (regulator of G protein signaling 4)
- TNFAIP3 (TNF alpha induced protein 3)
- NANS (N-acetylneuraminate synthase)
- SRPX (sushi repeat containing protein X-linked)
- CSGALNACT1 (chondroitin sulfate N-acetylgalactosaminyltransferase 1)
- CXCL8 (C-X-C motif chemokine ligand 8)
- DCBLD2 (discoidin, CUB and LCCL domain containing 2)
- ALDH1A3 (aldehyde dehydrogenase 1 family member A3)
- CRISP3 (cysteine rich secretory protein 3)
- COL1A1 (collagen type I alpha 1 chain)
- COMP (cartilage oligomeric matrix protein)
- KCNMA1 (potassium calcium-activated channel subfamily M alpha 1)
- ALCAM (activated leukocyte cell adhesion molecule)
- MAP4K4 (mitogen-activated protein kinase kinase kinase kinase 4)
- RPL27A (ribosomal protein L27a)
- ADIRF (adipogenesis regulatory factor)
- DKK1 (dickkopf Wnt signaling pathway inhibitor 1)
- FN1 (fibronectin 1)
- ATP6V0B (ATPase H+ transporting V0 subunit b)
- STEAP1 (STEAP family member 1)
- TM4SF1 (transmembrane 4 L six family member 1)
- PTMA (prothymosin alpha)
- PTGS2 (prostaglandin-endoperoxide synthase 2)
